Organism: Homo sapiens
Source: Enrichr library LINCS L1000 Chem Pert
Set type: genes differentially expressed after treatment with a drug or compound
Resource: https://clue.io/

Up-regulated or higher (73):
- CHFR (checkpoint with forkhead and ring finger domains)
- ASS1 (argininosuccinate synthase 1)
- CARS1 (cysteinyl-tRNA synthetase 1)
- MXRA7 (matrix remodeling associated 7)
- MAP4K4 (mitogen-activated protein kinase kinase kinase kinase 4)
- MAP3K4 (mitogen-activated protein kinase kinase kinase 4)
- IFITM1 (interferon induced transmembrane protein 1)
- AQP3 (aquaporin 3 (Gill blood group))
- GAS6 (growth arrest specific 6)
- SLC3A2 (solute carrier family 3 member 2)
- VEGFA (vascular endothelial growth factor A)
- EPRS1 (glutamyl-prolyl-tRNA synthetase 1)
- C1QB (complement C1q B chain)
- NIBAN1 (niban apoptosis regulator 1)
- GARS1 (glycyl-tRNA synthetase 1)
- HSPA9 (heat shock protein family A (Hsp70) member 9)
- UCHL1 (ubiquitin C-terminal hydrolase L1)
- ISG20 (interferon stimulated exonuclease gene 20)
- PYCR1 (pyrroline-5-carboxylate reductase 1)
- PTX3 (pentraxin 3)
- IRS2 (insulin receptor substrate 2)
- MRPS16 (mitochondrial ribosomal protein S16)
- NFE2L1 (NFE2 like bZIP transcription factor 1)
- SHMT2 (serine hydroxymethyltransferase 2)
- MAGEA3 (MAGE family member A3)
- PHGDH (phosphoglycerate dehydrogenase)
- MPO (myeloperoxidase)
- CTSB (cathepsin B)
- ARHGEF2 (Rho/Rac guanine nucleotide exchange factor 2)
- IGKV4-1 (immunoglobulin kappa variable 4-1)
- NUPR1 (nuclear protein 1, transcriptional regulator)
- ATF4 (activating transcription factor 4)
- EIF4EBP1 (eukaryotic translation initiation factor 4E binding protein 1)
- MAN1A1 (mannosidase alpha class 1A member 1)
- JAG1 (jagged canonical Notch ligand 1)
- RIOK3 (RIO kinase 3)
- RRAGD (Ras related GTP binding D)
- PHYH (phytanoyl-CoA 2-hydroxylase)
- PSAT1 (phosphoserine aminotransferase 1)
- SERPINB9 (serpin family B member 9)
- TSC22D3 (TSC22 domain family member 3)
- RAPGEF2 (Rap guanine nucleotide exchange factor 2)
- FCGBP (Fc gamma binding protein)
- VAT1 (vesicle amine transport 1)
- SLC7A11 (solute carrier family 7 member 11)
- ASNS (asparagine synthetase (glutamine-hydrolyzing))
- AIMP2 (aminoacyl tRNA synthetase complex interacting multifunctional protein 2)
- CXCL12 (C-X-C motif chemokine ligand 12)
- DNAJB9 (DnaJ heat shock protein family (Hsp40) member B9)
- ID1 (inhibitor of DNA binding 1)
- ALDH2 (aldehyde dehydrogenase 2 family member)
- GALC (galactosylceramidase)
- ME2 (malic enzyme 2)
- CTH (cystathionine gamma-lyase)
- MAGEA6 (MAGE family member A6)
- CLIC4 (CLIC family member 4)
- CFD (complement factor D)
- DEFB1 (defensin beta 1)
- CHAC1 (ChaC glutathione specific gamma-glutamylcyclotransferase 1)
- GATM (glycine amidinotransferase)
- SERPINB1 (serpin family B member 1)
- SHC1 (SHC adaptor protein 1)
- HAL (histidine ammonia-lyase)
- YARS1 (tyrosyl-tRNA synthetase 1)
- MICALL1 (MICAL like 1)
- PYGB (glycogen phosphorylase B)
- AARS1 (alanyl-tRNA synthetase 1)
- SQSTM1 (sequestosome 1)
- HMOX1 (heme oxygenase 1)
- CRISPLD2 (cysteine rich secretory protein LCCL domain containing 2)
- TMED2 (transmembrane p24 trafficking protein 2)
- MTHFD2 (methylenetetrahydrofolate dehydrogenase (NADP+ dependent) 2, methenyltetrahydrofolate cyclohydrolase)
- TXNRD1 (thioredoxin reductase 1)

Down-regulated or lower (84):
HMG20B LTF RFC3 CHST15 COL1A2 ALDH1A2 CCNB2 PPL SPARC OLFM1 IGFBP7 TACSTD2 GPC3 PNP PLOD2 CASP7 CES1 PLAAT4 GAL ZWINT EPCAM EMP2 KIF20A MAL CCNE2
RAD51AP1 FGR DBI NR2F1 LUM WNT5A RFC4 ACAT2 FANCI RRM2 MREG PTCH1 PSD3 CAPN1 HSPA14 KRT19 MYOF SPTSSA CSRP2 SLC16A3 ATP1B1 SDC2 FEN1 TOP2A ZBED2
PTPRN2 S100A9 CD24 ABAT TCTN1 PEG10 HOPX SERPINA1 GALNT12 SFTPA2 CAPG NR2F2 HELLS VCAN SHCBP1 TFF3 TNC SPC25 TSPAN12 TMEM97 EMP1 UCP2 MCAM TOX3 SFTPB
CFI GINS2 LEF1 DTL RGS2 RASGRP1 SKP2 DTX4 DHRS2

Gene list: LJP008 HCC515 24H-azacitidine-3.33
